Gene set: TUBA1B
Species: Homo sapiens
Database: Harmonizome dataset LINCS L1000 CMAP CRISPR Knockout Consensus Signatures
Description: tubulin, alpha 1b.  (NCBI Entrez Gene Database, 10376)
Link: https://ncbi.nlm.nih.gov/gene/10376
Set type: gene perturbation
Association: gene-gene associations by differential expression of gene A following perturbation of gene B
Measurement: gene expression by L1000 assay

Increased expression (249):
AZGP1, G0S2, RPS4Y1, AKR1C2, SERPINA1, CES1, SNAP25, BEX1, TSPYL5, F3, CLU, ORM1, PCP4, APOD, CALCA, CDKN1A, ACSL1, ALB, AKR1C1, CD81, IER5, ABAT, H1-0, PRR7, BASP1,
TUBA4A, CXCL8, ALCAM, IFI6, CYBA, ZBTB18, KRT23, HMOX1, MET, STC2, TFF3, CHN2, LRRFIP1, TPBG, ZNF91, BRD2, KRT19, TGIF1, LYN, NFKBIE, BRD4, AGT, FGL1, C4BPA, CFB,
RETREG2, BTG1, RB1, HSPA1A, FTH1, KRT18, ATP8A1, ZMAT3, ZMYM2, HTATIP2, HSPH1, AHSG, JMJD6, CAPN6, ANPEP, ABHD2, CYP1B1, FGG, DNAJB2, H2BC5, SLC7A5, TIMP1, RRAGD, NBPF10, NEFH,
PTPRN2, FGA, WSB1, PCDH9, LOXL1, CCND3, PLK2, TGFA, ANKRD11, H2BC12, RUBCNL, GNA11, ATP8B1, EREG, TNFRSF10B, KLF2, S100A11, MGLL, PAX5, VTN, EPHX1, SYBU, RAP1GAP, EML3, KLF6,
SCG5, CST3, TPD52L1, EFHD2, TRIM22, GPR137B, PHLDA1, SLC7A1, TAC1, SLC67A1, APOB, SPATS2L, AREG, TSPO, MMP9, FADS3, S100P, RTN2, USP47, AMBP, EPCAM, LGALS3, SYNE1, WASL, BSCL2,
TMEM176B, ACSL5, APOH, SLC2A3, COBL, CYP2E1, PDPK1, SEL1L3, DDAH1, IFI27, ISG20, NT5E, GRN, AKIRIN1, GLUL, OXTR, ENPP1, TCTA, GADD45A, RRAGC, EIF5A, CTSL, RELN, LRPAP1, TFEB,
MAP1LC3B, CNTN1, MDM2, PLXNB2, KIF1A, LGALS3BP, ACADVL, APOA2, ELOVL2, NEAT1, FUCA1, STK25, ZBTB16, EIF1AY, SH3BP4, CACNA2D2, SLC6A1, APOA1, PTN, VPREB3, IL17RB, ATP1A2, GBA1LP, STEAP3, DRAP1,
SAT1, KEAP1, ARPC1B, CYRIA, CTSB, CYP27A1, PPM1H, TTC39A, ENO3, TUBB2B, PPIF, P2RX5, ARAP2, GDF15, HOMER1, TESC, EHHADH, CAPN1, STUB1, QPCT, DUSP4, USP6NL, IFI30, MFAP3L, APLP2,
PROM1, ZNF281, TMEM176A, SERPINC1, SORBS2, INSR, ASCL1, SERPINE1, COL16A1, IRS1, KCTD14, JMJD1C, RRN3, FKBP2, RCAN1, PPP1R7, SPATA2L, NPTN, RNF13, MBL2, ACSL3, NDRG2, MT1X, CCL4, IRF7,
SEC62, MT1E, PICALM, ISG15, GSTP1, AHR, ST3GAL5, SKIC2, MARCHF6, TAP1, SQSTM1, CHP1, PLEKHB1, AZIN1, LGMN, ITIH3, INPP1, CLCN7, VEGFA, ETS2, MAMLD1, GSN, CRK, PPIE

Decreased expression (249):
TMEM45A, SLC6A8, NVL, PLK1, S100A7, XIC, CASP10, GJA1, PI3, CLEC2B, EFEMP1, EMX2, S100A2, CETN2, JCHAIN, SRGN, FCGBP, HOPX, TLCD3A, KIF20A, CA12, PBX1, CRYBG1, ZEB1, SPINK5,
SRP72, CLCA2, CENPE, ECI2, HOXB7, PRKCA, EGLN3, VBP1, TNFSF10, NUSAP1, CA2, IMPA2, CDH6, SPRR1B, SKIC8, SPON1, LAMA4, KRT1, CNIH4, COMMD3, SLPI, CAMK2N1, NELL1, HLTF, ATP5F1C,
ADI1, TFAP2C, RPL10, ARNT2, PAPSS2, DSG1, KCTD12, SERPINB3, CALD1, DMBT1, GAL, GIMAP4, SNCAIP, CDCA4, DEPP1, RPS5, DEFB1, SET, CALML3, CYB5A, PLN, CSTA, ACP3, RPP40, GEMIN2,
RAB4A, KIF23, APEX1, LY6D, NSDHL, UQCRC2, MRPL39, ORC1, AQP3, PITX3, PRIM1, AHNAK2, COPS4, NSL1, COMMD10, ACAT2, TDP1, NUP37, SERPINB4, SPRR1A, CDC42, MAT2B, ENO2, PDZK1IP1, MNS1,
GOLPH3L, DLD, NDNF, CALML5, FABP4, PPA2, VPS72, AMDHD2, COXFA4L2, ID1, HSD11B2, CENPF, CHPT1, ZNF185, TMEM168, LAMC1, ODAM, ATP11B, PCNA, SNRPB, PDGFRA, COLEC12, WWTR1, UNG, TFRC,
VAMP8, ID3, HTRA1, ILF2, GLRX5, SLC3A1, CLCA4, CCR2, FGFBP1, P3H2, DYNLT1, LPAR6, DSC2, VCAM1, EFNA5, OIP5, FRZB, ASF1B, H2AZ2, KRT16, AKR1B10, EVI2A, PLA2G4A, MMRN1, PSMD10,
CST6, MEX3D, DEGS1, ADGRG6, MEIS2, NEIL3, XPO7, MEIS1, GSTA4, MAL, ATG5, BBOX1, GRB7, CD93, UGT2B17, TM4SF1, RLIG1, PLA2G2A, CTSK, ZFP36L2, NQO2, PITX1, CHEK1, PRKD1, ACVR1B,
CDH13, BEX3, VAMP7, NDN, MAN1C1, SPC25, H1-10, TMEM14B, ID4, UBE2E1, HLA-DQB2, DPYD, TMEM39A, SETMAR, GINS1, CLC, GPRC5A, AQP1, HOXB6, PEX3, RANBP9, LSM3, TEAD4, UBE2C, HPF1,
CDCA3, RNASEH2A, KRT13, DUOX2, ENSA, WNT5A, SPRR2B, TXNDC9, TSPAN12, WT1, CEP135, TPX2, IFT52, BICD1, LAPTM4B, AURKB, BIRC5, LGALS13, RHCG, TGM1, IVL, CHKB, PAICS, PEX2, POGLUT2,
FBXO28, RHOA, ADA, GCG, POLR3B, PTPRZ1, ATP2B4, SEPHS1, GARRE1, PPP1R3C, CEP70, CDC25C, ALOX5AP, GLO1, TKTL1, RBL1, CDC42BPB, COQ3, TYRP1, CD40, SNRPB2, ACTG2, PPP2R3A, ANGPTL2
